Organism: Homo sapiens
Source: Enrichr library RNAseq Automatic GEO Signatures Human
Set type: genes differentially expressed between conditions of a GEO RNA-seq study

Up-regulated or higher (250):
ABCD1, ACSF2, ACSL1, ACTG1P17, AMDHD1, ANGPTL4, ARL4D, ARL6, ARV1, ATP6V0C, B3GNT9, BAHCC1, BBS4, BCAN, BCHE, BCKDHA, BEX5, BLVRB, BTBD8, C11orf71, C12orf57, C14orf93, C1orf216, C2orf76, C6orf89,
CALHM2, CASTOR1, CBLN3, CBR1, CBX4, CBY1, CCDC61, CCDC71L, CCDC90B, CCDC92, CDIPT, CEP126, CFAP20DC, CH507-42P11.8, CITED4, CMC1, CNRIP1, COMMD1, CPNE2, CRADD, CRIP2, CST3, CTD-2192J16.20, CTSD, CXCL1,
CYP2U1, DCAKD, DLX4, DNAJC19, DNAJC4, DOK1, DPY19L1P1, DUSP4, EAPP, EDEM1, EGFL7, EGLN3, ELOVL3, EMC3, EPDR1, EPHB4, EPHX2, EPOR, ETFDH, ETFRF1, EVI5L, EXOC3L1, F8A1, FAM174A, FAM3A,
FBXO15, FOXO4, FRAT1, FSTL3, FURIN, FZD6, GJD3, GSN, GTF2IRD2, GUCA1B, H2AX, H3-7, H4C14, H6PD, HCN2, HECW1, HLA-DMA, HPCAL1, HSPB8, HTATIP2, HTR1D, IDH2, IER5L, IFTAP, IL17RD,
IMMP2L, ISY1-RAB43, ITGB4, ITM2B, JAK2, KCNJ12, KIF26A, KLF2, KLHL22, KLHL28, KRCC1, LAPTM4A, LCA5L, LDHD, LIPA, LRP3, LRRC20, LY6E, MAP1S, MED16, MED20, MFSD6, MICOS13, MISP, MLF1,
MMD, MMP11, MMRN2, MOB3A, MORC3, MOSPD3, MXD4, NBEAL1, NBPF20, NEU1, NGLY1, NSF, NTN4, NUDT12, OAS2, P2RX7, PAM, PANX1, PANX2, PCED1B, PDCD4, PELI3, PIP4P2, PJA1, PLBD2,
PLEK2, PNPLA8, POTEC, PPP1R26, PPP1R3D, PPP2R3A, PRAG1, PRDX5, PRKAB1, PRMT6, PTGR1, PTGR3, PTMS, RAMAC, RASSF4, RBM4B, RETREG2, REX1BD, RGP1, RHBDD2, RHOB, RILP, RNASE4, RNASEL, RNF170,
RP1-199J3.5, RP11-15H20.8, RP11-162P23.2, RP4-657E11.10, RPP21, RPRD1A, RPS27L, RWDD2B, S100A11, SAMD15, SCAND1, SCAP, SDC3, SDF2L1, SELENOF, SEMA4B, SERTAD1, SH3BGR, SHISA5, SIX5, SLC16A3, SLC16A4, SLC25A20, SLC27A1, SLFN5,
SMG1P2, SMIM14, SMKR1, SOX9, SPR, SRGAP3, STEAP1, STRADB, STRN, SWT1, TCTA, TDO2, TEAD2, TESK1, TEX264, THEM6, THEMIS2, TIMP1, TM9SF2, TMEM161A, TMEM165, TMEM187, TMEM192, TMEM50A, TMEM52,
TMEM59, TMEM92, TMEM9B, TMSB10, TRANK1, TRIM47, TRIM65, TRIM73, TSC22D1, TSNARE1, TTC13, TUT7, UNC13D, UROS, VIPAS39, ZC3H10, ZCCHC4, ZDHHC4, ZFPM2, ZNF14, ZNF524, ZNF658, ZNF747, ZNF768, ZSCAN31

Down-regulated or lower (250):
ABCA11P ABCE1 AC004381.6 AC083899.3 ACTMAP AHCY AHSA1 ANXA2P1 ARPC1A ATAD3B ATAD5 ATXN2L AZIN1 BAG3 BCLAF1 BET1L BFAR BTAF1 C20orf96 C2CD3 CCNF CCT6A CDC20 CDK12 CDV3
CEP135 CEP152 CHD1L CHDH CKAP5 CLCN6 CLK3 CORO7-PAM16 COX14 CPAP CPNE7 CPSF7 CS CSNK2A2 CSTF2 CTC-451P13.1 CTDNEP1 DAB1 DBF4 DDX1 DDX11 DDX39A DDX39B DDX51 DDX56
DELE1 DHX36 DKC1 DOP1A DYRK1A EBNA1BP2 ECD EDRF1 EFTUD2 EIF2A EIF2S3 EIF3A EIF3B EIF4A1 ELP1 ENO1 EPCAM ERCC6L ETF1 EWSR1 EXOSC8 FASTKD5 FBN2 FBXL7 FBXO34
FBXW10B FBXW7 FHOD3 FNBP1P1 FNBP4 FUBP1 FUS GALNT6 GBF1 GFRA1 GINS2 GNB3 GOLGA8B GPHRB GPI GTF3C3 GTPBP4 HK2 HNRNPA1 HNRNPA3 HNRNPK HOXA7 HSP90AB1 HSPD1 HSPH1
IBA57 IFRD1 IFT122 ILF3 IPO5 IPO7 IWS1 KAT2A KAT5 KCNAB3 KHDC4 KIF11 KIF2C KRT18 LANCL2 LETMD1 LINC02693 LOC102724594 LOXL2 LRRC59 LTB4R2 LUC7L2 MAK MAPRE1 MATCAP1
MCM10 MED27 MFAP3 MIGA2 MROH6 MRPS12 MRPS28 MRTO4 MTFR2 MTR MYH15 MYO19 NAPRT NASP NDUFAF5 NFX1 NOLC1 NRP1 NT5C2 NUFIP2 NUP107 NUP133 NUP54 ODC1 OPA1
ORC6 PABPC4 PASK PAXBP1 PCGF2 PDIA2 PFAS PIGO PIGW PMS2P6 POLE POLR1E POP1 PRDM15 PSMC5 PTENP1 PTPRD PUM3 PWP1 PWP2 RABGGTA RAPGEF5 RARS1 RBBP6 RBM10
RBM25 RBM28 RMC1 RNF34 RP11-123K3.4 RP11-295P9.13 RP11-308D16.2 RP11-488L18.4 RPTOR RSKR RTF1 SAAL1 SARS2 SBDSP1 SF3B3 SLC25A32 SLFN11 SMC3 SMIM7 SMPD3 SNRPA SNX5 SRCIN1 SRPK1 SRRT
SRSF2 SRSF3 SRXN1 STAG3L4 STIP1 STK11IP STK24 STOML2 SULT1A3 SUPT16H SVEP1 SYNCRIP TAF1A TCERG1 TCOF1 TCP1 TFAP2C TFG THADA THBS1 TICRR TMEM132E TMEM191C TMEM79 TNPO2
TOPBP1 TRA2A TRMT1 TROAP TRPC4 TTLL4 UNG USP36 VDAC2 WASH4P WDR35 WDR55 XPO4 XPO5 XRCC2 XRCC6 YME1L1 ZBTB39 ZC3H15 ZDHHC11 ZNF121 ZNF202 ZNF274 ZNF587B ZNF695

Gene set: Rnaseq Analysis Nr0B1 Lof GSE89569 5
Study: GSE89569
